Organism: Homo sapiens
Source: Enrichr library LINCS L1000 Chem Pert
Set type: genes differentially expressed after treatment with a drug or compound
Resource: https://clue.io/

Up-regulated or higher (7):
- HSPH1 (heat shock protein family H (Hsp110) member 1)
- KRIT1 (KRIT1 ankyrin repeat containing)
- PATZ1 (POZ/BTB and AT hook containing zinc finger 1)
- AKAP9 (A-kinase anchoring protein 9)
- PTK2B (protein tyrosine kinase 2 beta)
- ATP9A (ATPase phospholipid transporting 9A)
- ATP6V0E1 (ATPase H+ transporting V0 subunit e1)

Down-regulated or lower (6):
- DYNC1LI2 (dynein cytoplasmic 1 light intermediate chain 2)
- EDA2R (ectodysplasin A2 receptor)
- TP53BP1 (tumor protein p53 binding protein 1)
- AKAP13 (A-kinase anchoring protein 13)
- GM2A (ganglioside GM2 activator)
- NQO2 (N-ribosyldihydronicotinamide:quinone dehydrogenase 2)

Gene set: CPC014 MCF7 6H-bl-010-10.0
